Organism: Homo sapiens
Source: KnockTF
Method: differential expression after knockdown or knockout of a transcription factor or cofactor; direction is not given

Most changed genes, in the source's order (500):
KCNC2, ALOX15, LAMA2, PRTG, ATP6V1G2, CTTNBP2, PKHD1L1, ADAM12, SNRPN, STOX2, NXPH1, STAB2, CD209, HLA-DQB1, MYL7, VXN, SCHIP1, C16orf89, B3GAT1, LOC100240735, PPP4R4, GSG1L, CLEC5A, NOS1, NAALADL2,
TMEM174, GABRA4, LRRN4, TRIM31, LIN7A, ENOX1, ADAMTS18, EMX2OS, DUSP2, HPGDS, ONECUT1, MRO, SRPX2, DNAI2, MOG, ELSPBP1, SLC47A1, CHRFAM7A, NOVA1, MGP, EPB41L4A, C4BPA, RNLS, ENPP6, INSYN2B,
SIDT1, GABRG2, PAQR5, FREM2, LCK, BCL11A, ANKRD53, RFX4, ESR1, OLFM3, MAGEB16, CLDN14, B3GALT5, ARSI, MPPED2, ZNF462, ASB5, OR4F21, LOC643733, SOX7, PTPN3, RGS8, MUC6, FCRL6, PLA2G2A,
FXYD4, KCNQ2, DPP6, WDR64, PCDHGC3, CHRNA3, CYP17A1, NAV3, ADAM28, SLC1A3, TFEC, EFEMP1, NR5A2, PCDH10, ADAMTSL1, CAP2, RIMKLA, PDE1A, CD244, LAMB4, PXDN, MAB21L2, H4C12, OGN, MACROH2A2,
AGR2, ABI3BP, CYP4F2, WNT5A, RSPH10B, NLRP3, CD300A, NRXN3, HAL, CTRC, SCNN1B, FGF8, BCHE, PLEKHG1, GRIA3, ALPI, MNDA, ALK, PAK6-AS1, ZHX2, OR6M1, RIPOR2, SLC19A3, RAET1K, GAGE12J,
BARX1, SLC5A9, ARHGEF10L, SMYD1, TRIML1, CALCRL, ADCY2, NECAB2, LOX, MTUS1, ZNF385B, BDKRB2, ABCA4, AUTS2, OR4D9, LOC100130950, MMRN1, GRM7, SPAG17, S100A3, PRDM6, ADAMTS2, FAT3, NSG2, GPX2,
SPON1, CLIC5, HMOX1, CDHR3, TFF1, BMP7, GRAMD1B, LMO3, C1orf21, EPS8, GSDMA, GDNF, SHE, CATSPERE, CREB3L3, ABI3, ITK, MIR17HG, LINC03040, PAG1, CADPS, PAX5, ANKRD36BP2, SCUBE2, CACNA2D4,
WWC1, MATN3, LOC388942, C6, UNC80, PLAC8, MGLL, C1QTNF1, FHL1, LPP, OPN1SW, MYO5C, GNAT2, FBN3, THNSL2, PRSS12, MYO7B, SLC24A3, SRL, C16orf90, KCNMB2, TYROBP, TMEM63C, FBLIM1, LOC149950,
LINC02915, NRCAM, PMEPA1, SYCP3, SLIT2, EVC, GDF1, SAG, ADAMTS1, DPYSL5, GOLGA6A, FAM20C, ALDH1A3, CCDC68, PGBD3, USH2A, ALDH8A1, BNC2, GNLY, CTAGE1, DTX3, LRRTM1, ZFP28, WNT9B, DEMA1,
CCN6, SDR9C7, TAFA3, ACSM2A, CNFN, EPB41L3, TNFSF8, PLXDC2, STEAP4, HMGA2, NRG2, FOXI1, TNF, SELPLG, PLD4, MUC4, MEGF11, NEFM, GPR142, CRYAA, LRRTM4, C1QL2, NR1I2, CYP19A1, RBMS3,
CADM1, FA2H, SLC6A4, PNLDC1, HTR3C, GCNT1, ABCG4, ZNF829, RPL13AP6, FLJ21408, KCNN2, DNAH6, CCR2, KLRD1, ENPP2, LRRC4C, ABCG1, PCOLCE2, NPY5R, FOXS1, PRKG1, LY6G6C, LEFTY2, CXCL10, SCARNA13,
FAM9A, DDO, RASGRF1, SLC4A4, HSPA2, CBLIF, FAM124A, NTNG1, SLC38A11, PLXNA4, TH, CLEC3B, ALDH7A1, HTR7P1, FBXL22, CSMD2, CMTM2, ZNF382, ATP5F1EP2, PHF21B, DLX3, ADCYAP1R1, ATP4A, CDH6, PRG4,
KLHL31, ALOX5AP, CATSPERB, THSD7B, ADAMTS19, SLC22A8, LGI2, NDST3, GLB1L3, LOXHD1, AQP2, RSPH10B2, OR7G3, CCK, PRELP, SLC35F1, HBB, CYTH4, EDN2, CBLN1, PART1, MYT1L, ATP1A2, KMO, SLC6A12,
BCL2A1, TMEM119, CRIP3, TMEM105, MDFI, FCGR2B, RARRES2, FAM180A, AFP, SYN2, CXXC4, SH2D1A, FAM9C, LRRC10B, RPPH1, SIGLEC6, ATXN1, PAK3, FLI1, OR2B2, SHD, BARX2, INPP4B, HGFAC, SLC15A1,
FGF9, DDX25, B4GALT6, CHIT1, ABCA9, CATSPERT, VCAM1, FBXO40, UGT1A6, OR10G3, SEPTIN4, CFAP95, DKFZp434J0226, DIRAS3, PADI4, CCDC80, TRIM6-TRIM34, AMDHD1, PRPS1L1, MBP, PCDHA6, SIRPB1, HECW2, SPACA3, ZSCAN23,
HIGD1B, PKD2L2, ACTL9, RAPH1, ACSS3, CCL25, MAEL, CXCR1, CD200R1L, COL27A1, MAGEA9, SORBS2, SIGLEC15, IGFL2, IKZF2, AMOTL2, LAX1, ADAM32, OR6Y1, USHBP1, ELF5, WNT4, SLC9A7, IGFBP5, ROBO4,
CMKLR2, NPM2, LRRC25, WFIKKN2, GPHA2, GPM6B, SNAP91, KCNIP3, ZP4, KCNA5, KLHDC7B, CHRND, CYP4A22, CDH2, PODN, FOXL1, ERBB4, LSAMP, TMEM220, FAT4, COL1A2, SELL, CPZ, EYS, GLOD5,
FMO1, SPATA6, MTUS2, ADA2, GPX7, XIRP2, HS3ST4, ZNF471, RPSAP52, FCRLA, MPO, MTTP, TTC16, SSPN, SLIRP-OT1, B3GNT6, GEM, TRPM1, STAT4, LPAR6, ESYT3, PLSCR2, LRTM2, KCNJ10, KIF26B,
KCNS3, GADD45B, SH3BP4, C9, AMOT, EGR4, ZC3HAV1L, TMCO5A, CYP2B6, ARHGEF33, KRTAP5-8, PCDHA10, PAWR, FGD3, SLC22A16, CACNG7, TRHR, IL17B, LOC344967, UNC5B, SIGLEC5, ARSD, ME3, LOC100422737, BCAR4,
TFAP2C, AMN, DNAH9, MMP9, PLCB4, IMPG1, UPK1B, PRRX1, F13A1, ANGPTL2, GALNT13, EPHA5, SLC5A10, B3GALT2, RCAN2, JAKMIP2, KBTBD11, SAMD12, ZNF454, CYP4F8, ITGB2, TRAF3IP3, RAX, CLMN, SGCG

Perturbed factor: WHSC1 (DataSet_02_66)
